Organism: Homo sapiens
Source: Harmonizome dataset DeepCoverMOA Drug Mechanisms of Action
Set type: drug perturbation
Association: gene-small molecule associations by differential expression of gene following small molecule perturbation
Measurement: protein expression by mass spectrometry

High expression (100):
- ZNF616 (zinc finger protein 616)
- ARL13B (ARF like GTPase 13B)
- TTLL4 (tubulin tyrosine ligase like 4)
- PIGQ (phosphatidylinositol glycan anchor biosynthesis class Q)
- SBSN (suprabasin)
- SYNE1 (spectrin repeat containing nuclear envelope protein 1)
- PIP (prolactin induced protein)
- AZGP1 (alpha-2-glycoprotein 1, zinc-binding)
- MKNK1 (MAPK interacting serine/threonine kinase 1)
- RTL8C (retrotransposon Gag like 8C)
- AKAP6 (A-kinase anchoring protein 6)
- MYT1 (myelin transcription factor 1)
- DKK1 (dickkopf Wnt signaling pathway inhibitor 1)
- MYPOP (Myb related transcription factor, partner of profilin)
- SASH1 (SAM and SH3 domain containing 1)
- GTF2IRD1 (GTF2I repeat domain containing 1)
- BLOC1S3 (biogenesis of lysosomal organelles complex 1 subunit 3)
- DGKH (diacylglycerol kinase eta)
- ABCA7 (ATP binding cassette subfamily A member 7)
- MT2A (metallothionein 2A)
- S100A2 (S100 calcium binding protein A2)
- CEP128 (centrosomal protein 128)
- PLAU (plasminogen activator, urokinase)
- SAMD8 (sterile alpha motif domain containing 8)
- NT5E (5'-nucleotidase ecto)
- PLEKHA3 (pleckstrin homology domain containing A3)
- AREL1 (apoptosis resistant E3 ubiquitin protein ligase 1)
- ANKRD13B (ankyrin repeat domain 13B)
- USP43 (ubiquitin specific peptidase 43)
- MT-ND4 (mitochondrially encoded NADH dehydrogenase 4)
- SLC67A1 (solute carrier family 67 member 1)
- UNC80 (unc-80 subunit of NALCN channel complex)
- MT1X (metallothionein 1X)
- TMEM64 (transmembrane protein 64)
- PLAUR (plasminogen activator, urokinase receptor)
- IQCJ-SCHIP1 (IQCJ-SCHIP1 readthrough)
- GALNT3 (polypeptide N-acetylgalactosaminyltransferase 3)
- DUSP4 (dual specificity phosphatase 4)
- HSPG2 (heparan sulfate proteoglycan 2)
- TEX15 (testis expressed 15, meiosis and synapsis associated)
- ERICH5 (glutamate rich 5)
- CST6 (cystatin E/M)
- PDE7A (phosphodiesterase 7A)
- C18orf32 (chromosome 18 open reading frame 32)
- COL7A1 (collagen type VII alpha 1 chain)
- AREG (amphiregulin)
- CCDC73 (coiled-coil domain containing 73)
- TNFRSF21 (TNF receptor superfamily member 21)
- ZFP37 (ZFP37 zinc finger protein)
- CNTROB (centrobin, centriole duplication and spindle assembly protein)
- PKHD1 (PKHD1 ciliary IPT domain containing fibrocystin/polyductin)
- OTULINL (OTU deubiquitinase with linear linkage specificity like)
- PTPRE (protein tyrosine phosphatase receptor type E)
- CD55 (CD55 molecule (Cromer blood group))
- RAET1G (retinoic acid early transcript 1G)
- KDM4D (lysine demethylase 4D)
- SYNE4 (spectrin repeat containing nuclear envelope family member 4)
- NTSR1 (neurotensin receptor 1)
- WNT10B (Wnt family member 10B)
- TNFRSF10B (TNF receptor superfamily member 10b)
- UPP1 (uridine phosphorylase 1)
- FLNA (filamin A)
- BCAR3 (BCAR3 adaptor protein, NSP family member)
- MEPCE (methylphosphate capping enzyme)
- IFITM3 (interferon induced transmembrane protein 3)
- ECM1 (extracellular matrix protein 1)
- GPAT3 (glycerol-3-phosphate acyltransferase 3)
- NCBP1 (nuclear cap binding protein subunit 1)
- C1GALT1C1 (C1GALT1 specific chaperone 1)
- ZNF239 (zinc finger protein 239)
- FGFRL1 (fibroblast growth factor receptor like 1)
- MON1A (MON1 vesicular trafficking associated A)
- POC1A (POC1 centriolar protein A)
- PRKAA2 (protein kinase AMP-activated catalytic subunit alpha 2)
- GTF2A2 (general transcription factor IIA subunit 2)
- RAB28 (RAB28, member RAS oncogene family)
- GAS6 (growth arrest specific 6)
- RAB25 (RAB25, member RAS oncogene family)
- KAT8 (lysine acetyltransferase 8)
- NEU3 (neuraminidase 3)
- MT1E (metallothionein 1E)
- EPS8L1 (EPS8 signaling adaptor L1)
- CR2 (complement C3d receptor 2)
- EXTL2 (exostosin like glycosyltransferase 2)
- MTR (5-methyltetrahydrofolate-homocysteine methyltransferase)
- ADAM22 (ADAM metallopeptidase domain 22)
- DGKD (diacylglycerol kinase delta)
- RNF216 (ring finger protein 216)
- HRH1 (histamine receptor H1)
- DEPDC5 (DEP domain containing 5, GATOR1 subcomplex subunit)
- OAF (out at first homolog)
- GLRX5 (glutaredoxin 5)
- TMUB2 (transmembrane and ubiquitin like domain containing 2)
- SLC38A1 (solute carrier family 38 member 1)
- EMP3 (epithelial membrane protein 3 (MAM blood group))
- IGFN1 (immunoglobulin like and fibronectin type III domain containing 1)
- ADAM19 (ADAM metallopeptidase domain 19)
- CCNE1 (cyclin E1)
- DNAJC6 (DnaJ heat shock protein family (Hsp40) member C6)
- CASZ1 (castor zinc finger 1)

Low expression (100):
ACSL5 ICAM5 DHRS3 VSIR IFIT1 TMEM222 PLEKHB1 IFT140 TIGD5 SCD APOLTP MIPOL1 MYZAP SERF2 IRX4 C5orf34 COMMD3 HNRNPU ELF3 ISCA2 MGAT4B ZNF624 XDH CSNK1G3 SEC14L1
RPGRIP1L AIF1L TMBIM6 PRDM15 AMPD1 ZNF827 TRIM7 MSMO1 PMS1 ERC2 ZNF197 ACIN1 HOXB4 CRBN SP4 LTBP3 TINAGL1 CARD19 NFIB HMGCR TIMCC PIAS3 CYP4F22 TAB3 TP73
COX20 MED22 PRRG1 CHST7 MIX23 FDFT1 ZNF580 H2BC20P ESAM EIF2B4 IDI1 SLC1A3 NKAPD1 ACP1 ZIC5 SLC35B1 WASF3 ALG13 CPLANE1 EHF SP2 RPL36A SMAD3 SQLE ZNF729
GATA6 DNAL4 RPS27A ZNF236 SLC6A6 ATG2B PPP1R3D KATNIP METTL25 SUB1 RIC1 SMN1 NOPCHAP1 NDFIP2 CSNK1G2 RPL8 SH3D19 MTF1 ALKBH5 DPYSL2 CRIPT HNRNPL DNAH14 BBS7 F2RL1

Set: HY-50713
Link: https://pubchem.ncbi.nlm.nih.gov/compound/10109178
